GSE169155_6_v_7_acetaminophen_mouse
Mus musculus (genes given as human orthologs), Harmonizome dataset RummaGEO Drug Perturbation Signatures

wildtype id saline strain c57bl/6 sex male intraperitoneal injection liver group acute vs alkbh8def id saline strain c57bl/6 sex male intraperitoneal injection liver group acute (RummaGEO, )

Study: GSE169155
Link: https://rummageo.com/term-search?q=GSE169155
Set type: drug perturbation
Association: gene-drug perturbation associations by differential expression of gene following drug perturbation
Measurement: gene expression by RNA-seq

Increased expression (8):
SLC7A13, GPR55, PPP1CA, C16orf86, SH2D1A, VSIG8, PNMA2, DNAH10

Decreased expression (5):
- DDX4 (DEAD-box helicase 4)
- DLK1 (delta like non-canonical Notch ligand 1)
- HDGFL1 (HDGF like 1)
- MCTP1 (multiple C2 and transmembrane domain containing 1)
- SPAG17 (sperm associated antigen 17)
